Organism: Homo sapiens
Source: Enrichr library Ligand Perturbations from GEO
Set type: genes differentially expressed after treatment with a ligand
Resource: http://www.ncbi.nlm.nih.gov/geo/

Up-regulated or higher (364):
ABHD11, ABLIM1, ABRACL, ACTG1, ADGRG1, ALG5, AMOTL2, ANAPC11, ANAPC16, ANXA1, APRT, ARPC3, ASNS, ATF3, ATP5F1E, ATP5MC2, ATP5MF, ATP5MK, ATP5PD, ATP6V0A1, ATP6V0C, AUP1, AURKAIP1, B3GALT6, BAG1,
BOLA2B, BTBD6, BYSL, C19orf48P, C19orf73, C1orf122, CABLES1, CAVIN1, CCDC86, CCDC97, CCN1, CCT2, CCZ1B, CEBPB, CEBPD, CHCHD2, CHPF2, CITED4, COA4, COMMD4, COPRS, COPS3, COX14, COX5B, COX6A1,
COX6A2, COX6B1, COX7A2, COX7C, COX8A, COXFA4, CST6, CUTA, CXXC5, CYP51A1-AS1, DBI, DCUN1D5, DDX1, DDX28, DDX47, DDX5, DERA, DHRS3, DLGAP3, DNAJC9, DOK7, DPM1, DRD4, DSTN, DUSP23,
DYNLL2, EBNA1BP2, EBP, ECI1, EDN2, EEF1B2, EEF1D, EHD1, EIF1, EIF3D, EIF3H, EIF3M, EIF4EBP1, EIF6, ELOC, EMC7, EPB41L4A-AS1, EPOP, ERH, ETFB, EXOSC9, FAM193B, FARSB, FASTK, FDPS,
FHL2, FKBP2, FLJ22184, FOXQ1, FUS, GADD45B, GDF15, GGCT, GLA, GLI4, GNG11, GPX1, GRIN2D, H1-2, H4C3, HCN2, HCN4, HGS, HMBS, HOXA3, HPS6, HS2ST1, HYAL2, ID3, IER5,
IER5L, IFI27L2, IFITM5, IL1R2, IMP3, ISG15, JUN, JUND, KGD4, KRT10, KRT19, LBX1, LCE5A, LOC100130331, LOC100505502, LOC644936, LONP1, LRFN4, LSM3, LSM5, LSM7, MAFG, MANF, MAT2A, MCM5,
MCM7, METRNL, METTL1, METTL26, MIF, MMADHC, MRPL12, MRPL13, MRPL14, MRPL15, MRPL20, MRPL21, MRPL22, MRPL32, MRPL46, MRPL47, MRPL54, MRPL55, MRPL57, MRPL58, MRPS12, MRPS18B, MRPS18C, MRPS2, MRPS28,
MRTO4, MT1A, MT1B, MT1F, MT1G, MT1H, MT1L, MT1X, MT2A, MTCH1, MYL12A, MYL6, MYL6B, MZT2B, NAA38, NDUFA11, NDUFA6, NDUFA8, NDUFAF8, NDUFB2, NDUFB4, NDUFB8, NDUFB9, NDUFC1, NDUFS5,
NDUFS7, NDUFS8, NELFE, NHERF1, NME2, NOP16, NOP53, NOP56, OVCA2, PARD6G, PARP10, PGAP4, PHB2, PHLDA2, PHOX2A, PHPT1, PIM1, PIM3, PKP3, PLAAT3, PLK2, PMPCA, POLR1H, POLR2F, POLR2L,
POLR3H, POMGNT2, PPA1, PPIF, PRAG1, PRR5, PSMB1, PSMB4, PSMB7, PSMC1, PSMD14, PSMD7, PSME2, PSMG3, PUF60, PUS1, PWP1, RAB34, RAB5IF, RARS1, RASL11A, RBM3, RFXANK, RGCC, RGS10,
RNASEH2C, RNF126, RPA3, RPL10A, RPL11, RPL14, RPL17, RPL18, RPL22L1, RPL23, RPL24, RPL26, RPL27, RPL27A, RPL31, RPL32, RPL34, RPL35A, RPL36, RPL36A, RPL36AL, RPL37, RPL38, RPL39, RPL5,
RPL6, RPL9, RPLP2, RPP25L, RPS13, RPS15, RPS15A, RPS17, RPS21, RPS24, RPS26, RPS27, RPS27L, RPS29, RPS3, RRM1, RRP1, RRP8, RRS1, RTRAF, S100A13, S100A6, SAMD11, SCHIP1, SDF2L1,
SEPTIN9, SERTAD1, SF3B5, SIVA1, SLC25A3, SLC48A1, SLC7A5, SMN1, SMOC2, SNHG1, SNHG15, SNHG5, SNHG8, SNORA7A, SNRPD1, SREBF1, SRF, SRSF3, SRSF7, SURF2, TACSTD2, TBCA, THOP1, TIMM13, TIMM17A,
TIMM8B, TK1, TKT, TMEM18, TMEM205, TMEM208, TNFAIP1, TNFAIP2, TNFRSF12A, TOMM5, TOMM7, TPD52L1, TPM1, TPM4, TPSG1, TPT1, TRAPPC5, TRIM16L, TSKU, TSPAN1, TST, TXN2, U2AF1, UBA52, UBL5,
UQCC5, UQCR10, UTS2R, UXT, VAMP8, VASN, VPS25, YIF1A, YWHAQ, ZFYVE27, ZNF467, ZNF579, ZNF593, ZNHIT1

Down-regulated or lower (236):
F12, DNAJA1, NME3, LAMP1, EDARADD, HSP90AA1, SARNP, SRP14, NOL3, KRT18, CLTA, ILF2, PCBD1, GPI, DDOST, TUBB, RAN, OGFR, BRD3OS, TUBA1B, ILRUN, RPS20, PPIA, RPS14, SMCO4,
CCT4, PSAP, NCAPD2, ARPC1A, EEF2, MAGEA12, IGFBP2, NUTF2, UBC, PGK1, RPS8, SPG21, RPA1, IFITM2, PGM1, PRDX6, LGALS1, ISCA2, GNAS, RPL41, ATP1A1, SAT2, HSP90B1, PFN1, RPLP0,
PCBP1, KRT8, BEX3, MKNK2, NUDC, ARPC1B, CNP, RPL18A, TMEM121, SNRNP70, MTA1, SERF2, F11R, MRPL18, H2AZ2, RPSA, EIF4A1, EIF3C, UBALD2, TRADD, PRR13, ALYREF, IFI30, PFKP, REPIN1,
CTDSP1, RPS27A, OIP5, TCP1, SRSF9, TPI1, TUBA1C, ACADVL, P4HB, ALDH18A1, HDGF, ZFYVE21, PPP1R35, NPC2, HMGN2, SELENOW, HSPE1, PFN1P2, MCM3, TCF3, CLIC1, FAU, ENO1, RAD54L, RPS16,
TUBA4A, RPL10L, RANBP1, TRMT5, BRI3, HEBP1, MDK, MRFAP1, SCRIB, MRFAP1L1, MAGED1, CRELD2, NHSL3, ANXA2, RPS23, PARK7, PACSIN1, SLC25A5, TSEN34, PPDPF, HNRNPM, IFITM3, CEP131, CENPF, MPST,
ACO2, H2AX, PFDN6, RPL10, HMGB3, CCT3, H3-3B, XYLT2, ACTB, RPS10P7, HSPA8, RPL19P12, RPL13AP3, HSP90AB1, PIMREG, NONO, CD63, CDKN2C, RPS6P6, RPS28, H2AZ1, ADM, PPP1R14B, HMGN2P46, HSPB1,
HNRNPL, COPS6, HMGB2, TPI1P2, HLA-C, COASY, SPINT2, GSTM3, RPLP0P2, FTL, SND1, THOC3, CKS1B, RPLP1, CDK2AP1, RPL21, FAM162A, MRPL34, H3C3, NFKBIA, PGAM1P5, TMEM106C, RPS2P32, LDHA, CDKN2A,
FDFT1, CASKIN1, RPL19, PSMB5, TROAP, SELENOH, MRPS34, CSRP2, GAPDH, KIF2C, UQCRH, HNRNPC, CRTC1, RPS12, RPS6, CNPY2, NFE2L1, FANCG, SHMT2, EEF1A1, AHSA1, PTTG1, H3-4, ATP5F1A, EIF4A2,
GAS5, PDIA6, SLC2A14, ABR, ATP5F1B, PDIA4, JPT1, KPNA2, MRPS6, GAPDHP62, GCN1, SLC16A3, PLOD3, SPAG5, CTDSP2, RPS2, DYNLL1, ECHS1, CHP1, MCRIP2, DDIT4, FTHL17, STMN1, TSPAN3, NCAPG,
JDP2, TXNIP, CKS2, RPS2P45, USP39, MACROH2A1, TUBA1A, CDC20, STUB1, DNM1P35, RPS18

Set: estradiol_human_endometrial cancer cells_GSE56946_ligand:217
Study: GSE56946
